# Brimonidine_NCI-H2030

Organism: Homo sapiens
Source: Harmonizome dataset Tahoe Therapeutics Tahoe 100M Perturbation Atlas
Set type: drug perturbation
Association: gene-drug perturbation associations by differential expression of gene following drug perturbation
Measurement: gene expression by RNA-seq

Brimonidine perturbation in NCI-H2030 cell line (Tahoe Therapeutics)

Increased expression (100):
- GRAMD1B (GRAM domain containing 1B)
- ROBO2 (roundabout guidance receptor 2)
- PDE4D (phosphodiesterase 4D)
- PITPNC1 (phosphatidylinositol transfer protein cytoplasmic 1)
- THSD4 (thrombospondin type 1 domain containing 4)
- SVIL (supervillin)
- DOCK5 (dedicator of cytokinesis 5)
- CMIP (c-Maf inducing protein)
- SIPA1L1 (signal induced proliferation associated 1 like 1)
- SAMD4A (sterile alpha motif domain containing 4A)
- PM20D1 (peptidase M20 domain containing 1)
- TXNRD1 (thioredoxin reductase 1)
- DOCK4 (dedicator of cytokinesis 4)
- HDAC9 (histone deacetylase 9)
- KYNU (kynureninase)
- AKAP12 (A-kinase anchoring protein 12)
- BICC1 (BicC family RNA binding protein 1)
- VPS13B (vacuolar protein sorting 13 homolog B)
- FAM107B (family with sequence similarity 107 member B)
- IGFBP3 (insulin like growth factor binding protein 3)
- OSMR (oncostatin M receptor)
- ASPH (aspartate beta-hydroxylase)
- GBE1 (1,4-alpha-glucan branching enzyme 1)
- MAML3 (mastermind like transcriptional coactivator 3)
- EFNA5 (ephrin A5)
- SRGAP1 (SLIT-ROBO Rho GTPase activating protein 1)
- SMOC1 (SPARC related modular calcium binding 1)
- CXCL8 (C-X-C motif chemokine ligand 8)
- GLIS3 (GLIS family zinc finger 3)
- RAD51B (RAD51 paralog B)
- IGF2 (insulin like growth factor 2)
- TTC28 (tetratricopeptide repeat domain 28)
- EGFR (epidermal growth factor receptor)
- NTN4 (netrin 4)
- PYGL (glycogen phosphorylase L)
- HERC4 (HECT and RLD domain containing E3 ubiquitin protein ligase 4)
- SHANK2 (SH3 and multiple ankyrin repeat domains 2)
- MTHFD1L (methylenetetrahydrofolate dehydrogenase (NADP+ dependent) 1 like)
- HIVEP2 (HIVEP zinc finger 2)
- NAV3 (neuron navigator 3)
- ERRFI1 (ERBB receptor feedback inhibitor 1)
- ZBTB20 (zinc finger and BTB domain containing 20)
- TBC1D8 (TBC1 domain family member 8)
- AGAP1 (ArfGAP with GTPase domain, ankyrin repeat and PH domain 1)
- NRG1 (neuregulin 1)
- BASP1 (brain abundant membrane attached signal protein 1)
- USP34 (ubiquitin specific peptidase 34)
- EHBP1 (EH domain binding protein 1)
- SPIDR (scaffold protein involved in DNA repair)
- NEBL (nebulette)
- DST (dystonin)
- ANKRD12 (ankyrin repeat domain 12)
- ITGA2 (integrin subunit alpha 2)
- UTRN (utrophin)
- CFLAR (CASP8 and FADD like apoptosis regulator)
- ASAP1 (ArfGAP with SH3 domain, ankyrin repeat and PH domain 1)
- VMP1 (vacuole membrane protein 1)
- BABAM2 (BRISC and BRCA1 A complex member 2)
- TM4SF1 (transmembrane 4 L six family member 1)
- PTPRM (protein tyrosine phosphatase receptor type M)
- SEMA3C (semaphorin 3C)
- ATXN1 (ataxin 1)
- EIF4G3 (eukaryotic translation initiation factor 4 gamma 3)
- AGO2 (argonaute RISC catalytic component 2)
- SUPT3H (SPT3 homolog, SAGA and STAGA complex component)
- EYA2 (EYA transcriptional coactivator and phosphatase 2)
- ITFG1 (integrin alpha FG-GAP repeat containing 1)
- TBC1D5 (TBC1 domain family member 5)
- WWOX (WW domain containing oxidoreductase)
- NEGR1 (neuronal growth regulator 1)
- EXOC6B (exocyst complex component 6B)
- BIRC6 (baculoviral IAP repeat containing 6)
- ZNF638 (zinc finger protein 638)
- PHLDB2 (pleckstrin homology like domain family B member 2)
- RPTOR (regulatory associated protein of MTOR complex 1)
- MTHFD2L (methylenetetrahydrofolate dehydrogenase (NADP+ dependent) 2 like)
- FOXP1 (forkhead box P1)
- BMP5 (bone morphogenetic protein 5)
- ARHGAP26 (Rho GTPase activating protein 26)
- KLF6 (KLF transcription factor 6)
- RASAL2 (RAS protein activator like 2)
- PCNX4 (pecanex 4)
- HNRNPU (heterogeneous nuclear ribonucleoprotein U)
- TFPI (tissue factor pathway inhibitor)
- IMMP2L (inner mitochondrial membrane peptidase subunit 2)
- CYP1B1 (cytochrome P450 family 1 subfamily B member 1)
- ARHGEF28 (Rho guanine nucleotide exchange factor 28)
- RB1CC1 (RB1 inducible coiled-coil 1)
- ZEB1 (zinc finger E-box binding homeobox 1)
- WWTR1 (WW domain containing transcription regulator 1)
- VCL (vinculin)
- PATJ (PATJ crumbs cell polarity complex component)
- BICD1 (BICD cargo adaptor 1)
- TAS2R14 (taste 2 receptor member 14)
- BAZ2B (bromodomain adjacent to zinc finger domain 2B)
- PPP1R10 (protein phosphatase 1 regulatory subunit 10)
- EXOC4 (exocyst complex component 4)
- BCAR3 (BCAR3 adaptor protein, NSP family member)
- NIPBL (NIPBL cohesin loading factor)
- SMAD2 (SMAD family member 2)

Decreased expression (100):
- FTL (ferritin light chain)
- MT2A (metallothionein 2A)
- GAPDH (glyceraldehyde-3-phosphate dehydrogenase)
- HSP90AA1 (heat shock protein 90 alpha family class A member 1)
- TMSB10 (thymosin beta 10)
- HSP90B1 (heat shock protein 90 beta family member 1)
- VIM (vimentin)
- HSP90AB1 (heat shock protein 90 alpha family class B member 1)
- PABPC1 (poly(A) binding protein cytoplasmic 1)
- HSPA5 (heat shock protein family A (Hsp70) member 5)
- RPL19 (ribosomal protein L19)
- PTMA (prothymosin alpha)
- FTH1 (ferritin heavy chain 1)
- RPLP1 (ribosomal protein lateral stalk subunit P1)
- TPM3 (tropomyosin 3)
- RPL23 (ribosomal protein L23)
- PFN1 (profilin 1)
- YBX1 (Y-box binding protein 1)
- RPS19 (ribosomal protein S19)
- RPS8 (ribosomal protein S8)
- RPS6 (ribosomal protein S6)
- RPS12 (ribosomal protein S12)
- HMGA1 (high mobility group AT-hook 1)
- RPL36 (ribosomal protein L36)
- RPLP0 (ribosomal protein lateral stalk subunit P0)
- POTEF (POTE ankyrin domain family member F)
- SLC2A3 (solute carrier family 2 member 3)
- PDIA6 (protein disulfide isomerase family A member 6)
- PPP3CA (protein phosphatase 3 catalytic subunit alpha)
- EEF2 (eukaryotic translation elongation factor 2)
- PKM (pyruvate kinase M1/2)
- NQO1 (NAD(P)H quinone dehydrogenase 1)
- ZNF207 (zinc finger protein 207)
- TOP2A (DNA topoisomerase II alpha)
- MAP1LC3B (microtubule associated protein 1 light chain 3 beta)
- S100A10 (S100 calcium binding protein A10)
- RPS29 (ribosomal protein S29)
- USP3 (ubiquitin specific peptidase 3)
- GPRC5A (G protein-coupled receptor class C group 5 member A)
- RPS25 (ribosomal protein S25)
- RPL8 (ribosomal protein L8)
- RPL37A (ribosomal protein L37a)
- EIF4A1 (eukaryotic translation initiation factor 4A1)
- RPS23 (ribosomal protein S23)
- RPS3 (ribosomal protein S3)
- ADAM9 (ADAM metallopeptidase domain 9)
- RPL7 (ribosomal protein L7)
- RBM25 (RNA binding motif protein 25)
- PDIA3 (protein disulfide isomerase family A member 3)
- RPS5 (ribosomal protein S5)
- RTN4 (reticulon 4)
- EIF1 (eukaryotic translation initiation factor 1)
- TFG (trafficking from ER to golgi regulator)
- RBM39 (RNA binding motif protein 39)
- RPS27A (ribosomal protein S27a)
- RPS16 (ribosomal protein S16)
- RPS4Y1 (ribosomal protein S4 Y-linked 1)
- CCNL1 (cyclin L1)
- RNF145 (ring finger protein 145)
- HMGB1 (high mobility group box 1)
- RPS21 (ribosomal protein S21)
- ATP5F1E (ATP synthase F1 subunit epsilon)
- TRA2A (transformer 2 alpha homolog)
- ZNF292 (zinc finger protein 292)
- HNRNPA2B1 (heterogeneous nuclear ribonucleoprotein A2/B1)
- PCBP2 (poly(rC) binding protein 2)
- NOP58 (NOP58 ribonucleoprotein)
- RPS17 (ribosomal protein S17)
- PFDN2 (prefoldin subunit 2)
- ANXA2 (annexin A2)
- RPL28 (ribosomal protein L28)
- P4HB (prolyl 4-hydroxylase subunit beta)
- RPS15 (ribosomal protein S15)
- VDAC1 (voltage dependent anion channel 1)
- RPS20 (ribosomal protein S20)
- KIF5B (kinesin family member 5B)
- RPLP2 (ribosomal protein lateral stalk subunit P2)
- YWHAZ (tyrosine 3-monooxygenase/tryptophan 5-monooxygenase activation protein zeta)
- LANCL1 (LanC like glutathione S-transferase 1)
- ENAH (ENAH actin regulator)
- ACTG1 (actin gamma 1)
- CALR (calreticulin)
- SERF2 (small EDRK-rich factor 2)
- PAWR (pro-apoptotic WT1 regulator)
- PA2G4 (proliferation-associated 2G4)
- TAGLN2 (transgelin 2)
- PSMA7 (proteasome 20S subunit alpha 7)
- MATR3 (matrin 3)
- EIF3H (eukaryotic translation initiation factor 3 subunit H)
- SLC38A1 (solute carrier family 38 member 1)
- FNBP1L (formin binding protein 1 like)
- GNAS (GNAS complex locus)
- TMEM123 (transmembrane protein 123)
- LGALS1 (galectin 1)
- RSRC2 (arginine and serine rich coiled-coil 2)
- RCC1 (regulator of chromosome condensation 1)
- KHDC4 (KH domain containing 4, pre-mRNA splicing factor)
- ITGB1 (integrin subunit beta 1)
- CITED2 (Cbp/p300 interacting transactivator with ED-rich tail 2)
- RPL5 (ribosomal protein L5)
